Organism: Rattus norvegicus
Source: Enrichr library DrugMatrix
Set type: genes differentially expressed in rat or human cells and tissues after a compound
Resource: https://ntp.niehs.nih.gov/drugmatrix/

Up-regulated or higher (283):
Hal Abtb2 Rnase4 Ephx2 Ghdc Tram1 Slk Mbd3 Cox5a Cycs Sert1 Tceal9 C1qa Cyp2e1 Cisd3 Mgat2 Mgmt Timm17a LOC120101643 Ndufaf8 Tmed9 Micos10 Eci3 Mag Atp5mc3
Nptxr Sec11a Polr2i Usp5 C1qc C1qb Dusp2 Copa Sap30bp P4hb Enpp2 Pkdcc Prdx4 Agxt2 Hsd17b2 Ubqln1 Npc2 Akr7a3 Olr1 Sptbn1 Dctpp1 Muc17 Herpud1 Tat Copg1
Ctss Ergic1 Perp Acad8 Nedd4 Hp Retreg1 Spcs3 Timm23 Pfdn1 Pttg1ip Mpdu1 Ldha Cyp2c22 Cyb5a Cdkn1a Phlda3 Alad Mrps5 Stard10 Apoa2 Mrpl15 Selenow Apoa1 C1qbp
Zfp36 Sephs2 Pyroxd2 Scn4a Gsta2 Fasn Srd5a1 Tubb5 Plg Gclc Gabarap Comt Serpind1 Naxe Tsc22d1 Kcna2 Alb Golga7 Banf1 Popdc2 UGT1A6 RT1-DMb Adora3 Rps10 Enc1
Sqor Myo9a Ceacam9 Orm1 Nhej1 Sdhb Wdr83os Prodh2 Mgat1 Rnh1 Ephx1 Srm Npm1 Bri3 Arf5 Slc39a4 Cldn3 Ndel1 Glod5 Araf RT1-Da Dstn Rnf139 Slc38a2 Plk2
Sec22b Gstm1 Gsta3 Stap2 Uso1 Gchfr Serpina7 Tubb4b Mdh2 Manf Gstt3 Rack1 Nipsnap1 Ccng1 Inhbe Psme1 Psmb9 Pklr Il2rb Lgals3bp Mmp2 Fmo5 Tnfrsf9 Lage3 Txnip Mrpl17
Apoc1 Tmed2 Ca5a Calm2 Myh9 Tmed10 Rhoa Ptgis Akr1a1 Hadhb Tent2 Dapk1 Sds Pabir1 Vps51 Canx Dpf1 Prelid1 Jun Nherf1 Slc25a3 Haao Tst Hadh Vdac3
Serpini2 Cfl1 Pgk1 Sulf2 Cd74 Rps15 Taldo1 S100b Psmd2 Dazap1 Srsf5 Klf9 Plin3 Vdac2 Ndufb11 Hrg Hpn Prdx2 RGD1564906 RGD1561181 Clcn1 Crot Urah Prpsap2 Afg3l2
Cltc Skap2 Copz1 Tcp1 Dlat Rps19 Dusp7 Ppp2r1b Shfl Rrp7a Foxa3 Abcb11 Derl1 Atp5mc2 Papss1 Gldc Ssr2 Slpi Slc2a2 Dsp Hnrnpk C18h18orf32 Cebpa Prdx1 Mgst1
Cdc42 Capn15 Tln1 Snx3 Arf4 Abcc2 Slc7a12 HIST1H4B Tyrobp Pgam1 Grn Pecr Tln2 Hsd17b6 Nlgn2 Akr1d1 Jade1 Vps29 Smpd1 Col4a1 Smad5 Mgat3 Tnf Slc2a5 Selenop
Lamtor1 Gpnmb Adamtsl4 Akr1c14 Mpst Psmb10 Gamt Aox1 Pdk2 Vps25 Slc38a3 Pnp Tpt1 Fkbp1a Cyp7a1 Slc25a10 Cyp1a1 Tmed7 Hmga2 Slc22a1 Pdlim1 Pbld1 Mif CES5 Mrps12
Pgap6 Adh4 Slc37a4 Gpha2 Bsg Atp5pb Mrfap1

Down-regulated or lower (317):
Aadac, Aadat, Abat, Abcc6, Acaa2, Acadl, Acadvl, Acat1, Acp2, Acsl1, Acsl4, Acss2, Acta2, Adhfe1, Adipor2, Adtrp, Ahcy, Alas2, Aldh3a2, Aldh6a1, Amfr, Ammecr1l, Anapc11, Ang, Ankrd13c,
Apcs, Apoa5, As3mt, Asgr1, Asgr2, Aspg, Atf3, Atp5f1a, Atp5f1c, Atp5mc1, Atp5mf, Atp6ap2, Atp6v0b, Avpr1a, Azgp1, Baat, Babam2, Bag3, Bckdhb, Bkgd, Bnip3l, Bola1, Btg2, C13h1orf115, C1s,
C2, C3, C4bpa, C5h1orf50, C9, Ca3, Carhsp1, Cavin3, Cbs, Ccdc47, Ccl6, Cd14, Cd302, Cdc50a, Cdh17, Cdo1, Cela1, Ces1e, Cfi, Churc1, Ciao2a, Cideb, Cisd1, Clp1, Clpx,
Clta, Cmbl, Commd8, Cops2, Cox7b, Cp, Cpb2, Cpq, Creg1, Csad, Ctsf, Cxcl12, Cxxc5, Cyp1a2, Cyp2a2, Cyp2c11, Cyp2f4, Cyp3a18, Cyp3a23-3a1, Cyp51, Dcaf4, Dcxr, Decr1, Depp1, Dexi,
Dgat2, Diaph1, Dnase1l3, Uox, Dpyd, Dpys, Dram2, Ebpl, Eef1b2, Eef2, Egfr, Ei24, Eif5, Esd, Etfb, F10, Fabp1, Fabp7, Fahd1, Fbxo9, Fbxw5, Fetub, Fgb, Fos, Ftcd,
G0s2, Gbe1, Gc, Gck, Gdf15, Glul, Glyatl2, Gnmt, Grhpr, H1f0, Hacl1, Hao2, Havcr1, Hibadh, Hikeshi, Hmgcs1, Hsd17b10, HSD3B, Hspa5, Hspa8, Hspe1, Ibsp, Icam1, Idi1, Ier2,
Il1rap, Inmt, Insig2, Ip6k1, Isca2, Itih3, Itih4, Ivd, Kat2b, Kmo, Kynu, Lamp2, Lamtor2, Lcat, Ldhal1, Lipc, Lmbrd1, Lrp1, Lypla1, Macrod1, Map2k5, Marchf6, Mfn2, Mgat4b, Mogs,
Mpc1, Mrpl16, Mrpl30, Mrpl41, Mrps35, Msmo1, Msrb1, Mvd, Mxd4, Napa, Naxd, Ndfip1, Ndufa5, Ndufb5, Ndufb7, Nfib, Nit1, Nlrp6, Nrep, Nsdhl, Nupr1, Oaf, Oas1k, Oplah, Osgin1,
Otc, Pacc1, Pah, Papss2, Park7, Pcbp1, Pck1, Pdia3, Pdia5, Pfdn5, Pgrmc2, Plpp3, Pmvk, Pnrc1, Pon1, Pop5, Ppp1r3c, Proc, Prodh1, Prph, Psma4, Psma5, Psme4, Pts, Pxmp2,
Pxmp4, Rab17, Rab29, Rab5if, Raly, Rarres2, Rbis, Rcl1, Rdh7, Reep6, Retsat, RGD1565157, RGD1565889, Rida, Rnf130, Rnls, Rpl23, Rpl32, Rpl35a, Rpl39, Rpl6, Rps11, Rps17, Rps20, Rps6,
Rps8, Sar1b, Sc5d, Scp2, Sdc2, Sdf4, Selenbp1, Serpina10, Serpina11, Serpina3c, Serpina3m, Serping1, Sft2d2, Shmt2, Sigmar1, Slc16a1, Slc19a2, Slc22a7, Slc25a25, Slc25a30, Slc39a8, Slc46a1, Slc66a2, Slco2b1, Smim14,
Snx5, Sod2, Son, Sparc, Spp2, St3gal6, Stac3, Stt3b, Sub1, Sult1a1, SULT1C1, Sult1e1, Sult2a1, Swi5, Tacr1, Tbca, Tgoln2, Timm10, Timm8a1, Tm9sf2, Tmem135, Tmem14c, Tmem150a, Tmem176a, Tmem183a,
Tmem256, Tuba1b, Ube2l6, Ubl3, Ugp2, Ugt2b15, Upb1, Uqcc2, Uqcrh, Vegfa, Vtn, Washc3, Wbp1l, Wfdc2, Yipf1, Zfand6, Zfp36l1

Gene set: N-Nitrosodiethylamine-100 mg/kg in Saline-Rat-Liver-5d
